CPD003 MCF7 24H-fluspirilen-10.0
Homo sapiens, Enrichr library LINCS L1000 Chem Pert

Set type: genes differentially expressed after treatment with a drug or compound
Resource: https://clue.io/

Up-regulated or higher (90):
METTL4 GZMK IDH2 HOMER2 PROS1 DNAJC9 CASP10 ACTG1 CDC25B ARHGAP28 NOC2L CBFA2T2 IFT81 CAST CYP4A11 DLGAP1 CYP2R1 LINC03124 LILRB3 HLA-DRA AMACR C6orf47 STK10 HUS1 POLB
DCPH1 CLPX CLCN7 SPP1 ADH5 FOXC2 ALDH1A3 NAXD NOTCH1 ATP2B2 LUM CEBPZ ACSBG1 PTGER4 GULP1 GUCY1B2 GPD2 ITGB5 PGM1 KCND3 CHRDL1 MSH6 ST8SIA3 CIZ1 CCR9
HK2 NAV2 GHR CACYBP DLGAP4 CDC20 CLTA TM9SF1 ADAMTS7 IL22RA1 EP400 LHCGR HBS1L DDX31 CACNA1D CR2 APPBP2 BCAT2 BATF PTK2B CA12 CBLL1 DSG2 AKR1C1 PTPN22
GMNN CSGALNACT2 APOC1 NVL CALU MIA2 RPAP1 CDK2 EIF1AX B9D2 DNMT3L TRIM13 EBP MYLK BHLHE40

Down-regulated or lower (37):
- APOOL (apolipoprotein O like)
- GRK3 (G protein-coupled receptor kinase 3)
- REEP4 (receptor accessory protein 4)
- NPEPL1 (aminopeptidase like 1)
- APBA1 (amyloid beta precursor protein binding family A member 1)
- TAFAZZIN (tafazzin, phospholipid-lysophospholipid transacylase)
- CCDC81 (coiled-coil domain containing 81)
- GATA3 (GATA binding protein 3)
- PRR5 (proline rich 5)
- ATP8B4 (ATPase phospholipid transporting 8B4 (putative))
- WASHC3 (WASH complex subunit 3)
- RPA1 (replication protein A1)
- BAD (BCL2 associated agonist of cell death)
- ST7 (suppression of tumorigenicity 7)
- GUCY1A2 (guanylate cyclase 1 soluble subunit alpha 2)
- AMD1 (adenosylmethionine decarboxylase 1)
- PKLR (pyruvate kinase L/R)
- ANK2 (ankyrin 2)
- STAT5B (signal transducer and activator of transcription 5B)
- WSB2 (WD repeat and SOCS box containing 2)
- C2CD2 (C2 calcium dependent domain containing 2)
- CETN3 (centrin 3)
- BBS4 (Bardet-Biedl syndrome 4)
- ATOX1 (antioxidant 1 copper chaperone)
- NRG1 (neuregulin 1)
- EDA2R (ectodysplasin A2 receptor)
- CMA1 (chymase 1)
- PMS2P5 (PMS1 homolog 2, mismatch repair system component pseudogene 5)
- CPA2 (carboxypeptidase A2)
- TIMM9 (translocase of inner mitochondrial membrane 9)
- C1orf35 (chromosome 1 open reading frame 35)
- ERAP1 (endoplasmic reticulum aminopeptidase 1)
- DSN1 (DSN1 component of MIS12 kinetochore complex)
- NQO2 (N-ribosyldihydronicotinamide:quinone dehydrogenase 2)
- DENR (density regulated re-initiation and release factor)
- ABHD5 (abhydrolase domain containing 5, lysophosphatidic acid acyltransferase)
- SNHG20 (small nucleolar RNA host gene 20)
